LJP008 HA1E 24H-VE821-10
Homo sapiens, Enrichr library LINCS L1000 Chem Pert

Set type: genes differentially expressed after treatment with a drug or compound
Resource: https://clue.io/

Up-regulated or higher (47):
- XIST (X inactive specific transcript)
- NFIB (nuclear factor I B)
- IL1R2 (interleukin 1 receptor type 2)
- HSPH1 (heat shock protein family H (Hsp110) member 1)
- DKK3 (dickkopf Wnt signaling pathway inhibitor 3)
- CDKN1A (cyclin dependent kinase inhibitor 1A)
- LAPTM4B (lysosomal protein transmembrane 4 beta)
- HAL (histidine ammonia-lyase)
- CLIC5 (CLIC family member 5)
- RIN2 (Ras and Rab interactor 2)
- ARHGAP29 (Rho GTPase activating protein 29)
- ARL4C (ARF like GTPase 4C)
- RELB (RELB proto-oncogene, NF-kB subunit)
- KAZN (kazrin, periplakin interacting protein)
- LYPD1 (LY6/PLAUR domain containing 1)
- TFAP2A (transcription factor AP-2 alpha)
- PGGHG (protein-glucosylgalactosylhydroxylysine glucosidase)
- IL13RA2 (interleukin 13 receptor subunit alpha 2)
- LOC100505650
- DACH1 (dachshund family transcription factor 1)
- ABLIM1 (actin binding LIM protein 1)
- LMO3 (LIM domain only 3)
- TRPS1 (transcriptional repressor GATA binding 1)
- TNFSF10 (TNF superfamily member 10)
- GASK1B (golgi associated kinase 1B)
- SLPI (secretory leukocyte peptidase inhibitor)
- LPAR1 (lysophosphatidic acid receptor 1)
- C5AR1 (complement C5a receptor 1)
- MBNL2 (muscleblind like splicing regulator 2)
- ZIC1 (Zic family zinc finger 1)
- CCP110 (centriolar coiled-coil protein 110)
- GPM6A (glycoprotein M6A)
- CPA3 (carboxypeptidase A3)
- ZSCAN18 (zinc finger and SCAN domain containing 18)
- GPM6B (glycoprotein M6B)
- POSTN (periostin)
- PRTN3 (proteinase 3)
- PAEP (progestagen associated endometrial protein)
- PXMP2 (peroxisomal membrane protein 2)
- CALCRL (calcitonin receptor like receptor)
- IFI44L (interferon induced protein 44 like)
- ABAT (4-aminobutyrate aminotransferase)
- SLC7A11 (solute carrier family 7 member 11)
- SLC38A1 (solute carrier family 38 member 1)
- H2BC8 (H2B clustered histone 8)
- TLR4 (toll like receptor 4)
- PAX8 (paired box 8)

Down-regulated or lower (62):
SFRP1, TFF1, PLAGL1, PLOD2, AK4, PFKFB3, DDX3Y, CYP1B1, ACSL1, CADM1, CD24, STK17A, GATA6, NTS, TBX2, ZBTB35, PDGFA, IGFBP3, SUPV3L1, MOK, IPO13, CCL20, MT1E, ENO2, PTGER4,
S100A8, SH3BGRL, MSN, VEGFA, HMG20B, GBE1, RGS5, SERPINE1, TMEM47, PRPS2, TSPAN13, TRIB2, EIF1AY, SLC39A6, TNC, MYL9, LYZ, SFRP4, ACKR3, RBPMS, CXCR4, SLC16A3, RPS4Y1, NKX3-1, NPTX2,
SLC6A8, HK2, DACT1, ALDH1A2, JMJD6, IGL, STK26, PGAM1, NDRG1, PGK1, SEC61G, COL15A1
